Organism: Homo sapiens
Source: Enrichr library LINCS L1000 Chem Pert
Set type: genes differentially expressed after treatment with a drug or compound
Resource: https://clue.io/

Up-regulated or higher (47):
- GRK3 (G protein-coupled receptor kinase 3)
- GRM1 (glutamate metabotropic receptor 1)
- ARAP2 (ArfGAP with RhoGAP domain, ankyrin repeat and PH domain 2)
- FRS2 (fibroblast growth factor receptor substrate 2)
- GNG5 (G protein subunit gamma 5)
- KIAA0753 (KIAA0753)
- GFPT1 (glutamine--fructose-6-phosphate transaminase 1)
- CHD3 (chromodomain helicase DNA binding protein 3)
- NOL7 (nucleolar protein 7)
- PSMB10 (proteasome 20S subunit beta 10)
- CD40 (CD40 molecule)
- CCT6A (chaperonin containing TCP1 subunit 6A)
- HBB (hemoglobin subunit beta)
- ANAPC5 (anaphase promoting complex subunit 5)
- SHB (SH2 domain containing adaptor protein B)
- GPER1 (G protein-coupled estrogen receptor 1)
- CD33 (CD33 molecule)
- PIK3C3 (phosphatidylinositol 3-kinase catalytic subunit type 3)
- CUL5 (cullin 5)
- PROS1 (protein S)
- COPS8 (COP9 signalosome subunit 8)
- CAPN10 (calpain 10)
- TBC1D31 (TBC1 domain family member 31)
- HNF4A (hepatocyte nuclear factor 4 alpha)
- PIK3R3 (phosphoinositide-3-kinase regulatory subunit 3)
- GPRASP3 (G protein-coupled receptor associated sorting protein family member 3)
- LSM14A (LSM14A mRNA processing body assembly factor)
- ADH5 (alcohol dehydrogenase 5 (class III), chi polypeptide)
- CCR3 (C-C motif chemokine receptor 3)
- CELA2B (chymotrypsin like elastase 2B)
- HBS1L (HBS1 like translational GTPase)
- ITGB5 (integrin subunit beta 5)
- ARHGAP33 (Rho GTPase activating protein 33)
- ELK4 (ETS transcription factor ELK4)
- CLN3 (CLN3 lysosomal/endosomal transmembrane protein, battenin)
- ADCY3 (adenylate cyclase 3)
- GAR1 (GAR1 ribonucleoprotein)
- EI24 (EI24 autophagy associated transmembrane protein)
- CCNA2 (cyclin A2)
- CASKIN2 (CASK interacting protein 2)
- GABRA4 (gamma-aminobutyric acid type A receptor subunit alpha4)
- DSP (desmoplakin)
- CLEC4A (C-type lectin domain family 4 member A)
- ETHE1 (ETHE1 persulfide dioxygenase)
- OXA1L (OXA1L mitochondrial inner membrane insertase)
- FAM234B (family with sequence similarity 234 member B)
- BABAM2 (BRISC and BRCA1 A complex member 2)

Down-regulated or lower (80):
- ABHD2 (abhydrolase domain containing 2, acylglycerol lipase)
- ACSBG1 (acyl-CoA synthetase bubblegum family member 1)
- AGFG1 (ArfGAP with FG repeats 1)
- AGFG2 (ArfGAP with FG repeats 2)
- AKR1B1 (aldo-keto reductase family 1 member B)
- ANGPT2 (angiopoietin 2)
- ANXA11 (annexin A11)
- AQP1 (aquaporin 1 (Colton blood group))
- ARHGAP11A (Rho GTPase activating protein 11A)
- ARHGAP25 (Rho GTPase activating protein 25)
- ARHGAP28 (Rho GTPase activating protein 28)
- ARHGEF2 (Rho/Rac guanine nucleotide exchange factor 2)
- ARID4A (AT-rich interaction domain 4A)
- ARMC9 (armadillo repeat containing 9)
- ARSJ (arylsulfatase family member J)
- ATP11A (ATPase phospholipid transporting 11A)
- AURKA (aurora kinase A)
- BATF (basic leucine zipper ATF-like transcription factor)
- BCR (BCR activator of RhoGEF and GTPase)
- BLVRB (biliverdin reductase B)
- BZW1 (basic leucine zipper and W2 domains 1)
- C11orf71 (chromosome 11 open reading frame 71)
- C2 (complement C2)
- CA12 (carbonic anhydrase 12)
- CACNB1 (calcium voltage-gated channel auxiliary subunit beta 1)
- CACNG4 (calcium voltage-gated channel auxiliary subunit gamma 4)
- CD320 (CD320 molecule)
- CDC40 (cell division cycle 40)
- CDH6 (cadherin 6)
- CEP131 (centrosomal protein 131)
- CHD8 (chromodomain helicase DNA binding protein 8)
- CHST3 (carbohydrate sulfotransferase 3)
- CLDN7 (claudin 7)
- DDX28 (DEAD-box helicase 28)
- DKK3 (dickkopf Wnt signaling pathway inhibitor 3)
- DPH2 (diphthamide biosynthesis 2)
- DPP6 (dipeptidyl peptidase like 6)
- DR1 (down-regulator of transcription 1)
- DRAM1 (DNA damage regulated autophagy modulator 1)
- DSG2 (desmoglein 2)
- ELAVL4 (ELAV like RNA binding protein 4)
- ESR1 (estrogen receptor 1)
- FAM149B1 (family with sequence similarity 149 member B1)
- FBXO9 (F-box protein 9)
- FGF5 (fibroblast growth factor 5)
- FOXO1 (forkhead box O1)
- GABRQ (gamma-aminobutyric acid type A receptor subunit theta)
- GBE1 (1,4-alpha-glucan branching enzyme 1)
- GRAMD4 (GRAM domain containing 4)
- HADHA (hydroxyacyl-CoA dehydrogenase trifunctional multienzyme complex subunit alpha)
- HLA-DMA (major histocompatibility complex, class II, DM alpha)
- HLTF (helicase like transcription factor)
- HNF4G (hepatocyte nuclear factor 4 gamma)
- HNRNPAB (heterogeneous nuclear ribonucleoprotein A/B)
- HOMER2 (homer scaffold protein 2)
- HSPG2 (heparan sulfate proteoglycan 2)
- JPT2 (Jupiter microtubule associated homolog 2)
- KCND3 (potassium voltage-gated channel subfamily D member 3)
- KCNK5 (potassium two pore domain channel subfamily K member 5)
- LAMA3 (laminin subunit alpha 3)
- LDAH (lipid droplet associated hydrolase)
- LDB3 (LIM domain binding 3)
- LEPR (leptin receptor)
- LINC01565 (long independently transcribed non-coding RNA 1565)
- LMX1B (LIM homeobox transcription factor 1 beta)
- MRPL19 (mitochondrial ribosomal protein L19)
- NAXD (NAD(P)HX dehydratase)
- NPAS2 (neuronal PAS domain protein 2)
- NRG1 (neuregulin 1)
- PHKB (phosphorylase kinase regulatory subunit beta)
- PTPN1 (protein tyrosine phosphatase non-receptor type 1)
- SH3BP5 (SH3 domain binding protein 5)
- SLC5A6 (solute carrier family 5 member 6)
- SYK (spleen associated tyrosine kinase)
- TCERG1 (transcription elongation regulator 1)
- XBP1 (X-box binding protein 1)
- ZNF10 (zinc finger protein 10)
- ZNF148 (zinc finger protein 148)
- ZNF586 (zinc finger protein 586)
- ZNF821 (zinc finger protein 821)

Gene set: CPC006 A549 6H-r406-10.0
